# BRD-K43192646

Organism: Homo sapiens
Source: Harmonizome dataset LINCS L1000 CMAP Chemical Perturbation Consensus Signatures
Set type: small molecule perturbation
Association: gene-small molecule associations by differential expression of gene following small molecule perturbation
Measurement: gene expression by L1000 assay

Increased expression (250):
MROH7, CHML, GRIK4, GUCA1A, GP2, CEP85, ARR3, IL18R1, MPHOSPH10, SMG7, EXOSC1, ZBTB7C, DDX4, PPBP, ECEL1, PF4, STEEP1, USP32, CDX2, CLDN16, GLP2R, STK3, NKX6-1, HCRTR1, SAR1A,
BRAP, SHCBP1L, NPPA, TXK, TRIM37, CDC14A, MEPE, OR1A1, PTPN21, AGO4, CLDN14, AMACR, MMP17, RAB33B, FCN1, CSF3, SELE, DYNC1LI1, PPM1B, VSX1, UBQLN3, ACTL7A, GSK3B, HOXD9, KIAA0232,
PRM2, IL33R, AANAT, ASMTL-AS1, HBQ1, SV2C, SLC12A1, ACRV1, H2BC12, NOX5, CASKIN2, KCNMB2, GYPE, AREL1, TSNAX, CENPO, AURKAIP1, ST7L, A1CF, DHX15, STAG1, FETUB, SYT5, EVI5, COG5,
MLH3, H2BC15, FECH, SCN2B, NYX, SMIM7, BRDT, ZPBP, SNCA, SLC25A31, GPR50, ARIH1, TOMM34, DCP2, PAPOLG, SPAST, ZNF142, SNX4, PGM3, ATF2, ZNF157, RBM22, CRYBG3, RAD17, ERVMER34-1,
SYT1, SIRT1, PTP4A2, GPR88, GID4, TEX261, TLE4, DDIT3, ANGEL2, P3H1, CXCR2, GAS2, FUBP3, GARS1, USP48, NRGN, CXCL6, CHN1, SLC38A4, SPCS3, ACTN3, CACNA2D3, ASMT, EPRS1, POLR3B,
OTC, PRKACA, FXYD7, RAMP2, ZNF749, NKX3-1, UBE3A, ASGR1, ACP3, ADAM2, GPR32, PIGZ, SEMA4C, PRPS1L1, ARHGAP19, BCAS3, NACA4P, OR2J2, HHIPL2, HMG20A, GPR25, ATP8A1, CEP162, LAMC3, ATXN3,
PAOX, FGF22, COL5A2, PRKAA1, CDK17, ZBTB11, ULK1, C4BPB, MAGEC3, PRKCZ, NID1, CENPC, TASP1, GAPDHS, BST2, IFNA1, HGFAC, MON1B, CCNF, F2RL3, UGT2B4, FBXW11, SOX5, GFOD1, FBXO7,
ARFRP1, KLF10, ATG2B, TLX1, SLC25A30, WAPL, QKI, CORIN, ZSCAN2, TRAPPC8, PRSS50, DACT1, ETAA1, CCDC186, TAF5, CHD1, UBN1, HMGXB4, CDH15, TSSK2, MBNL1, SOX14, EPB42, TUT7, ZNF550,
TUBB1, CHPF, TAF11, NHS, GMEB2, ANAPC5, SERINC3, ADD1, LY6G6D, RASL11B, MPHOSPH9, PDPK1, ABCC2, YOD1, NNAT, CLDN1, KLRF1, CCSER2, GATA6, EXOSC10, CEP63, SOHLH2, LANCL1, ROBO1, GABRA3,
OVGP1, INTS6, JTB, CLCN1, TMA16, GNLY, APOB, ARB2A, MBD1, EP300, FARP2, SOS2, OR2W1, CDR2, PSORS1C2, CCDC88C, SLCO3A1, SCNN1D, VCAM1, CPN2, NMNAT2, YPEL1, F13B, SLC68A1, PANK4

Decreased expression (266):
TAS2R4 SLC2A11 TAAR3P ZNF195 TAAR2 ELAC1 ZNF43 PTPN7 DRC4 ARHGAP24 ZNF76 CDK20 ZNF274 BET1L GABRB1 LAIR1 FKBP4 CCR6 MYOC TMEM248 SNORA21 ZMYND11 TBCB GTF2H1 MTUS2
PDPR MYO15A PDCD6 DUS2 ZNF74 MPL ATP4A ANKFY1 ATF6 GPHN PRKY LGALS9 TAF1 RAD50 GPSM3 IMPG2 SORCS3 TMEM43 BCO1 HSBP1 DDT MBTPS2 PCDHGB6 PNLIPRP1 PADI1
ZNF507 ZNF93 KRT32 PSMB3 HOXB2 ZNF221 ZFP30 COQ9 SACK1E MCM3AP-AS1 METTL3 PHC1 OR5I1 GGA2 SCD5 LPXN TMEM120B MORC4 AHCYL1 AUH AP1B1 OR2B6 PITX1 NIT1 HSPB1
ZNF614 MIR9-1HG IRF5 ADORA2B TINF2 ACTR1B OMG PAFAH1B3 CSTB MRPS28 CABIN1 PHKA1 HSPE1 CYP2R1 ADORA3 ATG7 SMIM2 NRXN1 ZNF224 ASPH S100B KMO RANBP1 NHERF1 CAB39L
RAB27A UFC1 INPP1 GMPR2 PCID2 GABRA1 ITPR1 GUCY2F PSMB5 HLA-DMB SNTA1 GDE1 EIF2B5 CAPG MIS18A HNRNPF IPO7 SENP7 RND2 METTL8 COMT OR7A17 MKRN3 TMEM135 GPRIN2
TAS2R3 BAALC NDUFB2 HIPK2 SLC22A5 ARFIP2 EYA2 GGTLC1 HOXB9 SLC16A6 MED1 TMEM156 ERO1A DPH5 CLNS1A ZDHHC11 RGS1 CHCHD2 RPS11 BANF1 PHC3 PLEKHB1 MYCBP SLC29A2 RNF122
RBBP4 EFNA3 CIAO2B RASL10A ANKRD6 RGCC FOXH1 RNFT1 GMIP ZNF227 CA9 FAM66D HLA-DPA1 HRK ZHX3 CCR7 MRPL58 PDHB ARHGEF17 KCNN3 ASH1L SIRPG ETHE1 SCAMP1 GTPBP10
MPV17 ID2 DYRK4 SAV1 GLRB PLAAT4 MAGOH ACVR2B-AS1 APOE NQO1 IFNA16 LYRM2 PTPRF MRAS CTLA4 DUSP12 C11orf58 TREM2 PDCD5 PSMB2 SCP2 CD5 L3MBTL1 STOML2 ZFY
NCKAP1L MTNR1B MDFI ZNF253 ULBP1 GTF2H4 SPEG RAB5C MSTN HOPX CUL4A HRH3 IGBP1 PRDX3 CIB1 CFAP74 STX4 MS4A4A HMGA2 CCNO IKBKE ZNF549 PCDHA3 SELENOT TERF2
POT1 RPS8 PSMB6 TSPAN32 PLP2 DGKG ZNF107 LRP5 ATP5PF ANP32A CCL7 WRNIP1 CYP11B1 SDHB PSCA FCAR PRMT5 TCEAL9 ATP5MC2 FUZ COMMD10 SLC5A5 IKBKB CRTC1 LRRC37A3
NTSR2 LPAR2 GNAO1 TUB COA3 PRMT2 DAZAP2 ATP8B2 CD59 CPLANE2 LIPF MRPL48 MOCS3 NTRK2 RPS16 CTNNA1
